Set: K562 KI16425 1ΜM 24H
Species: Homo sapiens
Database: Enrichr library Sciplex Drug Perturbation Signatures 2025
Set type: genes differentially expressed after treatment with a drug or compound
Resource: https://jaspar.elixir.no/

Up-regulated or higher (499):
ABI1, ABI2, ACOD1, ACTN4, ADAM10, ADAM17, ADAR, ADGRL1, ADNP, AFG2A, AFTPH, AIG1, AMOTL1, ANAPC1, ANK1, ANKRD13C, ANKRD28, ANKS3, ANO10, ANP32A, AP3S1, APAF1, ARHGAP11B, ARHGAP6, ARHGEF12,
ARHGEF2, ARID3A, ASCC3, ASXL2, ATAD5, ATM, ATP6V0B, ATP6V0E1, ATXN1, AUH, BAIAP2L1, BAZ2A, BCAS3, BCL2L13, BCL7A, BDP1, BMAL2, BMP1, BMP2K, BRCA1, BRD4, BRIX1, CALM1, CALN1, CALR,
CAMKMT, CANX, CAPZB, CARNMT1, CCAR1, CD81, CDC14A, CDC27, CDH12, CDK8, CDR2, CELSR2, CENPB, CENPE, CENPF, CEP170, CHCHD3, CHD1, CHD4, CHEK2, CHID1, CHPT1, CLIC1, CLPTM1, CMBL,
CMTR1, CNIH4, CNKSR3, CNTNAP2, COA7, COG5, COL21A1, COLGALT1, COPE, COPG2, COX6A1, COX8A, CPAP, CPED1, CRADD, CREB3L2, CREM, CSDE1, CSTPP1, CUL3, DCAF7, DCP2, DCTN2, DDI2, DDX56,
DENND1A, DGCR8, DHRS3, DHX34, DIAPH1, DLG1, DLK1, DMXL1, DNAJB14, DNAJC11, DNAJC2, DSPP, DYRK1A, ECT2, EDARADD, EFCAB14, EHBP1, EIF2B3, EIF3A, EIF3B, EIF4G1, EIF4G2, EIF4G3, EIF5, EMP3,
ENO1, EPB41L2, EPHB4, ERGIC1, EXOC4, EXOC5, EZR, FAM193A, FANCI, FASN, FBXO11, FBXO34, FCHSD2, FGF13, FKBP5, FLNA, FLNC, FLOT1, FNBP4, FOSL1, FTL, FUBP1, FUS, G3BP1, GALNT15,
GAN, GAPDH, GATA1, GBE1, GMPR, GMPS, GNAQ, GNB1, GOLGB1, GOLM2, GSE1, GTSE1, H2AC6, H3-3B, H3C4, HADHA, HAUS2, HBG1, HBG2, HDAC7, HECTD1, HM13, HMMR, HNRNPD, HOXB3,
HSP90AA1, HSPA1A, HUWE1, ICE2, IFNAR1, IGF1R, IL16, IMMP2L, INTS1, INVS, IPO7, ITSN2, JMJD1C, KANSL3, KAZN, KCNC3, KCNMB3, KEL, KIDINS220, KIF13A, KIF18A, KIF20B, KIFAP3, KLHDC10, KLHL20,
KMT2A, KMT2E, KPNA6, KPNB1, KRT18, KRT8, LAMP2, LARP4B, LEPROT, LGALS12, LGALS8, LIN28B, LONP1, LPIN2, LRBA, LRCH3, LRIG2, LRP10, MACF1, MACROH2A1, MAGED1, MAGT1, MAP3K3, MAP3K5, MAP4K5,
MAPK8, MBNL1, MBTD1, MCTS1, MECP2, MED13, MED23, METTL8, MGA, MICU1, MIPOL1, MKI67, MNAT1, MND1, MPHOSPH9, MRPL13, MRPL20, MSH6, MSI2, MSL2, MSN, MTF2, MUSK, MYB, MYL6,
MYO16, MYO1E, MYO3B, MZT2A, NAA38, NADK, NANS, NAP1L1, NBAS, NCAPD3, NCAPG, NCKAP1, NDUFAB1, NELFB, NFATC2IP, NFATC3, NIPA1, NLK, NMU, NR1H2, NR6A1, NRDC, NRF1, NSRP1, NUDT3,
NUP160, NUSAP1, OGA, OLA1, ORC3, ORC4, OSBP, OSBPL8, PABPC1, PAICS, PARG, PARP4, PARPBP, PCBP2, PDCD11, PDE3B, PDE4D, PDE7A, PDE8A, PDIA3, PHF3, PHGDH, PHRF1, PI4KA, PIAS1,
PIGN, PIK3CB, PIP4K2A, PIP5K1A, PLEKHA5, PLS1, PMEPA1, POGZ, POLR2B, POTEF, POU2F1, PPFIA1, PPIL2, PPIL4, PPP1CA, PPP1R9B, PPP2R5C, PPP4R2, PRDX5, PRELID1, PRIM2, PRMT1, PRPF40A, PRPF8, PTMA,
PTP4A2, PTPRA, PUM2, RAB11FIP1, RABGAP1L, RAP1B, RBL1, RBL2, RBM4, RBM41, RBM6, RC3H2, RERE, REV1, RHAG, RHOA, RINT1, RNF111, RNF170, RNF215, RNGTT, RPAP2, RPL10A, RPL14, RPL15,
RPL23, RPL23A, RPL29, RPL3, RPL30, RPL32, RPL37A, RPL8, RPLP0, RPLP1, RPS2, RPS23, RPS25, RPS29, RPS3, RPS6, RPS8, RPS9, RPSA, RRM2, RSF1, RTL10, RTN4, RUSC2, RYR1,
SAMD4A, SAMD8, SAPCD2, SART1, SASH1, SATB2, SCAMP4, SCD, SCLT1, SEC61A1, SEC62, SEL1L3, SENP6, SEPTIN6, SERF2, SERPINA2, SET, SF3B2, SFTPA2, SHPRH, SHQ1, SIK3, SIN3A, SKA2, SLA2,
SLC12A2, SLC1A5, SLC2A1, SLC2A3, SLC35F5, SLC38A5, SLC3A2, SLC4A2, SLMAP, SMAD2, SMARCC1, SMARCC2, SMC4, SMCHD1, SMG7, SND1, SNU13, SNX1, SNX4, SOCS4, SPATS2, SPCS2, SPG11, SPTBN1, SPTLC1,
SREK1, SRGN, SRPK2, SSH1, ST6GAL1, ST6GALNAC1, STAT3, STIM2, STK38, SUPT16H, TADA2A, TAOK3, TCF12, THAP7, THOC2, THSD4, TIMP1, TM9SF4, TMBIM6, TMC6, TMEM117, TMEM267, TNRC18, TOP6BL, TPR,
TPX2, TRIM28, TSC1, TUBB, TUT7, TXN2, TXNDC12, U2SURP, UBE2E1, UBE2H, UBE2R2, UBE2V2, UBE3A, UBE3C, UBTF, UFD1, USP32, USP7, UTRN, VCP, VHL, VIM, VTA1, VWDE, WASF2,
WDFY3, WDR4, WNK1, WWOX, XKR3, XPO1, XPO6, YARS1, YBX3, YIF1B, YME1L1, YY1, ZC3H18, ZDHHC14, ZFP36L2, ZMYM2, ZNF207, ZNF277, ZNF3, ZNF592, ZNF638, ZNF83, ZRANB2, ZYG11A

Down-regulated or lower (499):
AAK1, AATF, ABCC1, ABCC4, ABCC5, ABCF2, ABHD5, ABL2, ACAP2, ACSL3, ACSS2, ADGRE2, AFF4, AGL, AGO1, AGPAT3, AHCYL2, AHDC1, AKAP11, ALDH1A2, ANO6, ANP32B, ANTXR2, AP1G1, APBA2,
APLP2, ARFGEF2, ARHGAP21, ARID1B, ARID4B, ARL15, ASAP1, ASF1B, ASH1L, ATAD3B, ATF7IP2, ATG10, ATP13A3, ATP2A2, ATP2A3, ATP6V0D1, AZIN1, BAG6, BCAT1, BCOR, BCR, BICD1, BLTP3A, BNIP3L, BRAF,
BRWD1, BTRC, CAPN2, CASS4, CBFA2T3, CBFB, CBL, CCDC138, CCDC47, CCSER2, CCT3, CCT4, CDC42BPA, CDC42SE2, CDC45, CDK12, CDK13, CDK17, CDKAL1, CENPN, CEP192, CEP57, CERT1, CHAF1A, CHST11,
CKAP5, CLASP1, CLASP2, CLIP1, CLNS1A, CMSS1, COA1, COG4, COMT, COP1, COPA, CPNE3, CR1L, CREG1, CRKL, CRPPA, CSE1L, CSPP1, CTBP2, CTNNBIP1, CTR9, CUX1, CYRIB, DCAF10, DCAF5,
DCHS2, DCP1A, DDX17, DDX46, DDX6, DENND5A, DGCR2, DHDDS, DMTF1, DNAH8, DNAJC6, DOCK11, DOCK8, DPP8, DSG2, DSTYK, ECPAS, EGLN1, EIF3H, EIF5B, ELOVL5, ELP2, ENSA, EPB41, EPC2,
EPHB6, ERI1, ERI3, ESYT2, ETFA, ETNK1, EXOC6, EZH1, FAF1, FAM120A, FAM133B, FAM13A, FAM168A, FAM171A1, FAM178B, FANCA, FASTKD1, FBH1, FBXL13, FBXL20, FBXL5, FBXO42, FBXW11, FBXW7, FDPS,
FGD6, FGGY, FHIT, FNIP2, GAB2, GABRG3, GALNT10, GALNT11, GATD1, GCN1, GGA2, GLRX3, GLYR1, GNPDA1, GOLGA4, GOLPH3L, GON4L, GPATCH8, GSTO1, GTF2E2, GTF2I, H4C8, HAT1, HDLBP, HELZ,
HEPH, HERC1, HERC4, HIP1, HLCS, HMBOX1, HMOX2, HOMER1, HS2ST1, IGF2BP2, IGF2BP3, IL27RA, ILRUN, IMMP1L, INTS6, INTS6L, ITFG2, KAT2B, KCMF1, KCNQ5, KDM1B, KDM3B, KDM5A, KHDC1, KIAA0586,
KIAA1958, KIF14, KIF4A, KLHL22, LAPTM5, LARP4, LARS1, LLGL2, LMBR1, LONP2, LRP12, LRRFIP2, LTBP1, LYN, MACC1, MACO1, MAN1A1, MANBA, MAP2K5, MAP3K4, MAP4K3, MAP4K4, MAP7, MAP7D3, MAPK1,
MARK3, MASTL, MCM10, MCM4, MDM4, MED13L, MED14, MEF2A, MEF2C, MGAT5, MGRN1, MICU2, MKLN1, MKRN1, MRPS25, MRRF, MTR, MYCBP2, MYO1D, NAA25, NACC2, NALF1, NAP1L4, NCALD, NCAPG2,
NDE1, NEK1, NFAT5, NIPBL, NOL9, NPAT, NSMAF, NSUN6, NUP153, NUP205, NUP214, NUP58, OSBPL6, P4HA1, PAIP2, PARD3B, PARN, PBX4, PCDH9, PCDHB16, PCSK7, PDCD6IP, PDE4A, PDLIM5, PDS5B,
PDSS2, PELI1, PHC2, PHC3, PHF21A, PHKB, PI4KB, PICALM, PIKFYVE, PJA2, PKP4, PLCL1, POFUT3, POT1, PPARD, PPARGC1B, PPHLN1, PPIP5K2, PPM1G, PPP1R21, PPP4R1, PPTC7, PRAME, PRC1, PRKCA,
PRKCB, PRKD3, PRKRIP1, PSMA1, PSMD5, PSME4, PTBP3, PTDSS1, PTEN, PTER, PTGES2, PTH2R, PTPN7, PTPRC, PTRH2, PUM1, PXDN, PYDC1, QKI, R3HDM1, RAB10, RAB3GAP2, RAB6A, RABEPK, RAD51B,
RAD54L, RAI14, RALA, RANBP9, RB1, RC3H1, RCOR3, REEP3, RELN, RETREG3, RFWD3, RHBDD2, RHCE, RHD, RHOBTB3, RIPOR3, RNASE3, RNF115, RNF13, RPL11, RPL22, RPL34, RPRD2, RPS10, RPS20,
RPS24, RPS6KA5, RPTOR, RSRP1, RUNX1, RUSF1, RUVBL2, SACK1A, SARS2, SCAF11, SCAI, SCARB1, SCFD2, SCMH1, SCYL1, SEC13, SEC14L1, SEC31A, SEH1L, SEMA3A, SERBP1, SETD5, SFMBT2, SKIC3, SLC25A13,
SLC25A37, SLC2A13, SLC7A6, SLTM, SMAD5, SMC5, SMURF1, SMYD3, SNX6, SORBS1, SOS1, SOS2, SPIDR, SPPL3, SPRED1, SPRED2, SPTLC2, SQLE, SRGAP2, SRSF4, SSBP2, SSBP3, SSH2, ST3GAL2, ST3GAL3,
STARD8, STAT5A, STAU1, STK24, STX5, SUPT3H, SUSD1, SYNCRIP, SYNJ2, TAF2, TAF4B, TAPBP, TBC1D5, TCOF1, TENM1, TENT2, TET3, TFDP2, TFR2, TGFBR3, TM7SF3, TMEM131L, TMEM135, TMEM161B, TMEM164,
TMEM245, TMEM41B, TMEM44, TMOD3, TNIK, TNPO1, TNPO3, TOP1, TOP2A, TOP3B, TRA2A, TRAF3, TRAPPC12, TRAPPC8, TRIM24, TRIM38, TRIM44, TRPC4AP, TSPAN5, TTC3, TTC7B, TUSC3, TYW1, UBAC1, UBAP2L,
UBE2D3, UBE2L3, UBE2O, UBE4B, UBN2, UBR1, UBR4, UBXN7, UCHL5, UCK2, UGGT2, UQCRC2, URB1, USF3, USP12, USP15, USP34, UXT, VDAC2, VEGFB, VEZT, VMP1, VPS45, WDFY2, WDR33,
WRN, WSB1, XPNPEP3, XRCC2, XRCC4, YBX1, YEATS2, YES1, YTHDC2, YWHAE, YWHAG, ZC3H7B, ZCCHC17, ZCCHC7, ZER1, ZFAND3, ZFC3H1, ZMYM1, ZMYND8, ZNF106, ZNF124, ZNF280B, ZNF718, ZWILCH
